# Anethole trithione_LoVo

Organism: Homo sapiens
Source: Harmonizome dataset Tahoe Therapeutics Tahoe 100M Perturbation Atlas
Set type: drug perturbation
Association: gene-drug perturbation associations by differential expression of gene following drug perturbation
Measurement: gene expression by RNA-seq

Anethole trithione perturbation in LoVo cell line (Tahoe Therapeutics)

Increased expression (100):
- HSP90B1 (heat shock protein 90 beta family member 1)
- MYH9 (myosin heavy chain 9)
- RPL4 (ribosomal protein L4)
- HSPA5 (heat shock protein family A (Hsp70) member 5)
- CTBP2 (C-terminal binding protein 2)
- HNRNPH1 (heterogeneous nuclear ribonucleoprotein H1)
- RIMKLB (ribosomal modification protein rimK like family member B)
- SLC12A2 (solute carrier family 12 member 2)
- ESYT2 (extended synaptotagmin 2)
- TPT1 (tumor protein, translationally-controlled 1)
- PLEC (plectin)
- GFPT1 (glutamine--fructose-6-phosphate transaminase 1)
- RPL3 (ribosomal protein L3)
- ANKRD11 (ankyrin repeat domain 11)
- TMSB10 (thymosin beta 10)
- LMO7 (LIM domain 7)
- RNF145 (ring finger protein 145)
- HSPA8 (heat shock protein family A (Hsp70) member 8)
- SLC7A11 (solute carrier family 7 member 11)
- EEF1A1 (eukaryotic translation elongation factor 1 alpha 1)
- NAP1L1 (nucleosome assembly protein 1 like 1)
- KRT18 (keratin 18)
- EEF2 (eukaryotic translation elongation factor 2)
- HNRNPA2B1 (heterogeneous nuclear ribonucleoprotein A2/B1)
- HDLBP (high density lipoprotein binding protein)
- HNRNPA1 (heterogeneous nuclear ribonucleoprotein A1)
- PTMA (prothymosin alpha)
- ASPH (aspartate beta-hydroxylase)
- GOLGA3 (golgin A3)
- RPL19 (ribosomal protein L19)
- SPTBN1 (spectrin beta, non-erythrocytic 1)
- RPLP1 (ribosomal protein lateral stalk subunit P1)
- ATP2B1 (ATPase plasma membrane Ca2+ transporting 1)
- RPLP2 (ribosomal protein lateral stalk subunit P2)
- RRBP1 (ribosome binding protein 1)
- RPS21 (ribosomal protein S21)
- RPS27A (ribosomal protein S27a)
- RPS3 (ribosomal protein S3)
- HNRNPU (heterogeneous nuclear ribonucleoprotein U)
- LOC112694756 (uncharaterized LOC112694756)
- GRB10 (growth factor receptor bound protein 10)
- UBR4 (ubiquitin protein ligase E3 component n-recognin 4)
- KDM3A (lysine demethylase 3A)
- MGAT5 (alpha-1,6-mannosylglycoprotein 6-beta-N-acetylglucosaminyltransferase)
- OGA (O-GlcNAcase)
- DYNC1H1 (dynein cytoplasmic 1 heavy chain 1)
- SRRM2 (serine/arginine repetitive matrix 2)
- RPL14 (ribosomal protein L14)
- RNF43 (ring finger protein 43)
- KLF5 (KLF transcription factor 5)
- PDZD8 (PDZ domain containing 8)
- ZFC3H1 (zinc finger C3H1-type containing)
- FUS (FUS DNA/RNA binding protein)
- RPS19 (ribosomal protein S19)
- TRIO (trio Rho guanine nucleotide exchange factor)
- RPL35 (ribosomal protein L35)
- MAD1L1 (mitotic arrest deficient 1 like 1)
- HIVEP2 (HIVEP zinc finger 2)
- MYO1E (myosin IE)
- PABPC1 (poly(A) binding protein cytoplasmic 1)
- AHNAK (AHNAK nucleoprotein)
- FAT1 (FAT atypical cadherin 1)
- RPL41 (ribosomal protein L41)
- RPL7A (ribosomal protein L7a)
- TNRC18 (trinucleotide repeat containing 18)
- NPM1 (nucleophosmin 1)
- FOXO1 (forkhead box O1)
- PDIA4 (protein disulfide isomerase family A member 4)
- DDIT4 (DNA damage inducible transcript 4)
- RREB1 (ras responsive element binding protein 1)
- OGT (O-linked N-acetylglucosamine (GlcNAc) transferase)
- CCND2 (cyclin D2)
- SND1 (staphylococcal nuclease and tudor domain containing 1)
- HYOU1 (hypoxia up-regulated 1)
- RPL6 (ribosomal protein L6)
- MSI2 (musashi RNA binding protein 2)
- RPL8 (ribosomal protein L8)
- PRRC2C (proline rich coiled-coil 2C)
- TTC3 (tetratricopeptide repeat domain 3)
- SAMD5 (sterile alpha motif domain containing 5)
- BACE2 (beta-secretase 2)
- ARGLU1 (arginine and glutamate rich 1)
- RPS15A (ribosomal protein S15a)
- KRT8 (keratin 8)
- DSCAM (DS cell adhesion molecule)
- UGDH (UDP-glucose 6-dehydrogenase)
- SPG7 (SPG7 matrix AAA peptidase subunit, paraplegin)
- EEF1G (eukaryotic translation elongation factor 1 gamma)
- TOP1 (DNA topoisomerase I)
- LGR4 (leucine rich repeat containing G protein-coupled receptor 4)
- TMED3 (transmembrane p24 trafficking protein 3)
- TBC1D22A (TBC1 domain family member 22A)
- SPON1 (spondin 1)
- TBC1D8 (TBC1 domain family member 8)
- AARS1 (alanyl-tRNA synthetase 1)
- RPL18 (ribosomal protein L18)
- SHB (SH2 domain containing adaptor protein B)
- ILF3 (interleukin enhancer binding factor 3)
- ZFAND3 (zinc finger AN1-type containing 3)
- KLC1 (kinesin light chain 1)

Decreased expression (100):
- GPRC5A (G protein-coupled receptor class C group 5 member A)
- CD55 (CD55 molecule (Cromer blood group))
- CALB1 (calbindin 1)
- IL1RAPL1 (interleukin 1 receptor accessory protein like 1)
- ANXA2 (annexin A2)
- VCL (vinculin)
- SLCO1B3 (solute carrier organic anion transporter family member 1B3)
- STAT1 (signal transducer and activator of transcription 1)
- THSD4 (thrombospondin type 1 domain containing 4)
- PDE4D (phosphodiesterase 4D)
- MDM2 (MDM2 proto-oncogene)
- ZC3HAV1 (zinc finger CCCH-type containing, antiviral 1)
- SERPINB5 (serpin family B member 5)
- LAMA4 (laminin subunit alpha 4)
- RIGI (RNA sensor RIG-I)
- MX1 (MX dynamin like GTPase 1)
- PLSCR1 (phospholipid scramblase 1)
- CLDN4 (claudin 4)
- DSG3 (desmoglein 3)
- ZSWIM6 (zinc finger SWIM-type containing 6)
- POTEF (POTE ankyrin domain family member F)
- PTPRK (protein tyrosine phosphatase receptor type K)
- MYOF (myoferlin)
- F3 (coagulation factor III, tissue factor)
- MAML2 (mastermind like transcriptional coactivator 2)
- TRIM2 (tripartite motif containing 2)
- HSP90AA1 (heat shock protein 90 alpha family class A member 1)
- PRSS3 (serine protease 3)
- ETNK1 (ethanolamine kinase 1)
- PTPRB (protein tyrosine phosphatase receptor type B)
- GMDS (GDP-mannose 4,6-dehydratase)
- RAD51B (RAD51 paralog B)
- SP100 (SP100 nuclear body protein)
- EGR1 (early growth response 1)
- SLCO1B3-SLCO1B7 (SLCO1B3-SLCO1B7 readthrough)
- C6orf132 (chromosome 6 open reading frame 132)
- FLNB (filamin B)
- AKAP13 (A-kinase anchoring protein 13)
- TJP1 (tight junction protein 1)
- LRRFIP1 (LRR binding FLII interacting protein 1)
- P3H2 (prolyl 3-hydroxylase 2)
- PTPRR (protein tyrosine phosphatase receptor type R)
- TBL1XR1 (TBL1X/Y related 1)
- PERP (p53 apoptosis effector related to PMP22)
- SERPINB1 (serpin family B member 1)
- NT5C2 (5'-nucleotidase, cytosolic II)
- RAB7A (RAB7A, member RAS oncogene family)
- SERPINE2 (serpin family E member 2)
- PDIA3 (protein disulfide isomerase family A member 3)
- CATSPERB (catsper channel auxiliary subunit beta)
- PDLIM5 (PDZ and LIM domain 5)
- RBM25 (RNA binding motif protein 25)
- CCSER1 (coiled-coil serine rich protein 1)
- PLAC8 (placenta associated 8)
- FGD4 (FYVE, RhoGEF and PH domain containing 4)
- FOSL1 (FOS like 1, AP-1 transcription factor subunit)
- PARP14 (poly(ADP-ribose) polymerase family member 14)
- NPSR1 (neuropeptide S receptor 1)
- HMGA1 (high mobility group AT-hook 1)
- PHLDA1 (pleckstrin homology like domain family A member 1)
- LPP (LIM domain containing preferred translocation partner in lipoma)
- OASL (2'-5'-oligoadenylate synthetase like)
- GLS2 (glutaminase 2)
- CAV2 (caveolin 2)
- RPL35A (ribosomal protein L35a)
- ANXA3 (annexin A3)
- JUP (junction plakoglobin)
- SH3D19 (SH3 domain containing 19)
- ANXA11 (annexin A11)
- LAMB3 (laminin subunit beta 3)
- LIMA1 (LIM domain and actin binding 1)
- PCBP2 (poly(rC) binding protein 2)
- COBL (cordon-bleu WH2 repeat protein)
- RIN2 (Ras and Rab interactor 2)
- FTH1 (ferritin heavy chain 1)
- CEACAM5 (CEA cell adhesion molecule 5)
- DDX60L (DExD/H-box 60 like)
- DDX60 (DExD/H-box helicase 60)
- ARHGAP26 (Rho GTPase activating protein 26)
- LDHA (lactate dehydrogenase A)
- ITGA6 (integrin subunit alpha 6)
- MCU (mitochondrial calcium uniporter)
- AOPEP (aminopeptidase O (putative))
- SLC35A3 (solute carrier family 35 member A3)
- RCOR1 (REST corepressor 1)
- MUC13 (mucin 13, cell surface associated)
- ANO1 (anoctamin 1)
- IMMP2L (inner mitochondrial membrane peptidase subunit 2)
- RABGEF1 (RAB guanine nucleotide exchange factor 1)
- FER (FER tyrosine kinase)
- EIF2AK2 (eukaryotic translation initiation factor 2 alpha kinase 2)
- LGALS3 (galectin 3)
- TMOD3 (tropomodulin 3)
- ITGA2 (integrin subunit alpha 2)
- SPINK13 (serine peptidase inhibitor Kazal type 13)
- MYO6 (myosin VI)
- MUC2 (mucin 2, oligomeric mucus/gel-forming)
- ZFP36L2 (ZFP36 like 2 zinc finger CCCH-type)
- ADIPOR2 (adiponectin receptor 2)
- RABGAP1L (RAB GTPase activating protein 1 like)
